Set: A549 BMS-754807 10UM 24H
Species: Homo sapiens
Database: Enrichr library Sciplex Drug Perturbation Signatures 2025
Set type: genes differentially expressed after treatment with a drug or compound
Resource: https://jaspar.elixir.no/

Up-regulated or higher (499):
TM7SF3, ARHGEF3, PLCD4, RASEF, TRPC4AP, AP3B1, RDH10, MBNL1, PGRMC2, RNASE1, NDUFAF6, S100A11, RAB27B, RPS2, MAPK6, ITPRID2, CTSL, IER5L, MAVS, RPS27A, ATXN7L1, RPL23, TAF1, PDLIM5, DUSP6,
JAZF1, UBE2G2, AKR1C3, PHLDA3, NECTIN3, MORC4, TMED4, GPRC5A, AXL, PPP1R21, STK33, KRT19, MRPL13, KIAA0753, BAZ2B, TCAIM, GSK3B, S100A10, C2CD2, SYNGR2, SLC38A1, FAM107B, ITFG1, PARD3, PACS1,
SLC7A11, HSPB1, PLAAT3, ARHGEF28, FNDC3B, MUC5B, KCNH8, PSMD3, RPL30, PRG2, CYB5B, ZNF292, THSD4, SPIRE1, PRXL2A, RASA2, MYO1E, MYADM, ZBTB20, BTBD9, BCAR3, DGKD, KIAA1217, EPAS1, LRP10,
SPTAN1, JKAMP, MAML3, FLII, GCNT3, TRIO, TBC1D9, LGR4, MTDH, TRIML2, BAIAP2L1, DKK1, ORAI2, ARFGEF2, TRAPPC8, KCTD1, ITGB5, PKN2, SNX2, ASCC3, TGIF1, SFTPA2, HPGD, GCC2, RPLP1,
HRNR, GALNT10, SPPL3, ETFA, CHURC1, MTCL1, WIPF1, STAU2, RPS5, B4GALT4, ATP2B1, ITM2C, ZFP91, PTGS2, SLC38A2, SSH1, WNT7B, RB1, NCOR2, UBASH3B, ITPR2, RPS16, PYGB, BICRAL, CST3,
ASTN2, NSMCE2, P3H4, CNTNAP3B, IGF2R, SLC12A2, ACTN1, CEACAM6, PRSS23, MAP2K5, TSPAN14, HMGA1, PTP4A2, SLC12A6, SLC35E3, SLC16A4, FHIT, ZEB1, PGM2L1, TMEM87B, KRT18, NRBP1, PDCD6IP, NUAK1, CNKSR3,
NRG1, MKNK1, TRIP12, RHOC, TNFRSF12A, MAGI3, PMEPA1, MRPS34, WAPL, GOLM1, ZBTB4, APEX1, MYOF, VPS13C, IL18, ERC2, RSL24D1, MAGED2, NIBAN2, PPP1R9A, ITM2B, RPH3AL, PCDH9, WDR70, TMED8,
KDM2B, RERE, CAPN1, PLAU, NCKAP1, LRMDA, ST3GAL5, RPL12, HDGF, PBLD, DHRS3, LPP, RPS19, RPS29, SYNPO, CLU, LIMCH1, PLEC, TLR6, IGFBP4, LIPH, AHNAK, NTN4, UBLCP1, RPS6,
TNFRSF1A, ECE1, SORL1, PPIP5K2, CPSF7, NBAS, ABHD12, TMEM164, TAPBP, SIDT1, DSG2, POLH, RPL37, PERP, ABTB3, PSD3, GLI2, RBMS2, VCAN, DST, STX1A, ZNF518A, TMEM131, BDP1, CIAO1,
FDXR, CCND1, OSTM1, CADM1, PCSK7, APBB2, MICU1, PCLO, RPL7, AMIGO2, ATP6V0D1, DYNC1H1, ZFP36L1, TSC1, BCL2L1, AEBP2, NRP2, RACK1, CDC42BPB, PRKCA, FBXL20, GRB10, PBX1, ZMAT3, VIM,
SLC35F3, IGF1R, ITGB4, RPS4X, LARP7, POTEF, MGRN1, TBC1D5, EFNA5, MRTFA, ATRAID, PFKP, TRNP1, KCNK6, AGR2, CCNG1, SNX14, WASF2, SGCD, OSBPL1A, ITGA3, ERRFI1, UBE2H, KRT81, MYL6,
OSBPL8, RPL27, TEAD1, SMAD3, RPL31, PSMC4, TMTC3, RPL28, ZKSCAN1, MEAK7, LGALS1, RPL35A, CD63, APLP2, APOO, DUSP4, EDN1, TARBP1, TESC, YIPF3, ADGRG6, XIAP, ALDH3A1, KATNIP, ARL4C,
MAP1B, LAPTM4B, CAPN2, PRKX, RORA, AKR1C1, TNFSF15, PHPT1, MAGI2, METTL14, SQLE, HLCS, KRT7, GNS, MDM4, ARHGEF11, IGSF1, GALNT1, S100A6, CPEB4, IER3, TMSB10, FRMD5, NFAT5, RPS21,
FBXL17, BMPR2, VAPA, CRIP2, NIT1, PEX26, LMNA, KDM4B, UBR2, LAMP2, PPM1D, MUC5AC, BRD4, NPAS2, CYP20A1, ARCN1, RIN2, FBXO22, YWHAB, FOXP1, PCED1B, DOCK9, RPLP2, SPAST, SERPINE2,
AP3M1, CD151, NOP53, TNFAIP8, SACK1H, MLPH, NCOA3, ADAM9, ENSA, PEBP1, DDX17, PLS3, MZT2A, MRPL30, CHD9, HLA-E, CDC50A, ATG3, FOXO3, UBL4A, IFNGR1, FMNL2, DOCK5, CYP24A1, S100A4,
RFX7, ATP5F1B, MTHFD1L, AKR1B1, PAPPA, BSG, CLEC16A, GSTP1, VPS39, F2R, ABCC3, COL5A2, RNF121, PTBP3, BCAS3, RPS10, AKAP12, PPP3CA, IMMP2L, HEATR5B, SPTBN1, SKAP2, ROCK1, GPCPD1, PPFIBP1,
ALG13, RPL18, COPA, SPATS2L, RNF19A, METTL15, EGFR, MPG, KDM4A, LIMK1, TACC1, CTSD, ACOT9, RPL18A, KYNU, WDFY1, PRAG1, RNF217, IDE, KRT8, PANK3, NADSYN1, EVA1C, UTRN, CEMIP2,
TSPAN31, RBFOX1, KATNBL1, CREBBP, GIT2, SH3D19, SLFN5, IP6K2, SNX1, MAP3K2, DCBLD2, APP, ACTN4, MKLN1, ITGA2, RPL15, LGALS3, ITPRIPL2, RPL36AL, FSTL4, PANK2, LXN, RPS8, MDM2, SH3PXD2A,
TANC2, SYT1, ZC3H13, COL4A5, FHOD1, PPM1B, KANSL1L, EHD2, SFMBT2, FUT8, POFUT4, RPS11, ZBTB11, ARPC1B, TGFBR1, LAMC2, FLNA, ALDH1A1, PTPN3, MYO1B, SH3KBP1, RPS17, N4BP1, CORO1B, ITGB1,
KLHDC10, ATP11C, ASPH, LAMP1, ADD1, CACNG8, RRBP1, TRIM5, RPL13A, KDM5B, NEBL, CMBL, AHNAK2, RPL35, DDOST, KIAA0319, CYFIP2, RPS18, TNKS2, CXCL5, FLOT1, SDCCAG8, RPS3, FOCAD

Down-regulated or lower (500):
PDE7B, PDE4D, ZNF652, NUP98, CEP128, LSM14A, NR2F2, ACLY, RBM33, NRCAM, LPGAT1, CDS2, THSD7A, ARHGAP5, GPBP1, RSBN1L, NUP153, RABL6, PDE8A, RHOF, DDX46, NUCKS1, MACROD2, STAT3, DTL,
CSDE1, MGST3, MCU, EZR, ADAM17, AGFG1, RRM1, KPNB1, GEN1, RBFOX2, NVL, CNTN1, RPL7L1, TCF25, NOP58, PDE3A, NECTIN2, STRN3, GATAD2B, RAB10, THADA, REEP3, LOC102724023, USP34, TBC1D8,
GPATCH8, MSH3, ANAPC1, PRR11, MPRIP, AKR1C2, UNK, TUFM, SYNE2, TRA2A, ZCCHC7, GAPDH, SLC25A2, FAF2, RAB33B, MIS18BP1, MIA2, CCND3, RAB11FIP1, FOSL1, ENAH, FAM13B, CAMTA1, RTN4, LIN9,
EHMT1, CFH, RIC8B, ZNF638, SNAP25, ELMO1, SF3B3, PHKA2, AKR1B10, GLYR1, HOMER2, C5, WWTR1, HSPA9, MCM4, PPCDC, KMT2A, CELF1, XPO1, CYSTM1, GGNBP2, TPM4, EIF3A, ATP1B1, KTN1,
SYAP1, TM9SF4, HNRNPF, PTPRG, TUBB, MELK, NR6A1, CPSF3, SEPTIN9, PPP2R2A, CMTM4, PDIA4, PRC1, JMJD1C, SLC7A5, IQCB1, SNX6, HSP90AB1, PKP4, PSME4, TBL1XR1, NLN, TFPI, CACNA1D, TPX2,
CEP112, SMARCC1, NRP1, USP9X, EIF4B, ZNF148, RUFY2, SEPTIN11, RHOA, CLSPN, CUX1, LRBA, LDHA, PLEKHH2, YWHAE, UBE2E2, TRAP1, SIPA1L3, ABCC2, NUMB, KIF11, POLA2, FGG, CPT1A, CSE1L,
ATP1B3, MYBBP1A, ZSWIM6, LARGE1, ARHGAP1, ATL2, WDHD1, BIRC6, METTL16, SLC7A1, PDS5A, AHCTF1, TOR1AIP2, USP36, ATRX, PICALM, ZBTB35, RTTN, VPS35L, BICC1, LRIF1, DEK, GMDS, ERC1, MORF4L1,
GPHN, PARN, TAF15, NUP107, DLG5, PDE10A, FANCL, OLA1, P4HB, FAR1, ZNF277, NDC1, CERS6, ZFR, DYM, SIPA1L1, NF1, ARHGAP24, FTL, ASPM, NUFIP2, MTFR1, RBL1, CDKAL1, PRPF40A,
SMIM44, PHGDH, RSPO3, RBM26, CEP350, SLC41A2, MYO10, CLASP1, EML4, FGA, UBAP2, NINL, SFPQ, DIS3L2, CSTPP1, GON4L, NFATC2IP, HECW1, AOPEP, CMSS1, STX8, ATAD2, SIK3, PHACTR2, RNF216,
TACC2, GLIS3, MEGF9, TXN2, USP6NL, SLC25A43, MAP4, LUC7L3, FANCA, VMP1, FAM222B, CEP170, RAP1B, SARAF, TASOR2, ALDH3A2, GLG1, GNB1, ACSL3, ACACA, KNTC1, DBF4B, PPFIA1, ATP5MC2, RNPS1,
FGFR1, GRAMD1B, UBR4, EEF1D, LLGL2, DAPK1, SLC39A11, MASTL, SERPINA2, YWHAZ, ANLN, TTC28, TOP2A, GPC6, TPR, KNL1, SLC3A2, TNPO1, WDPCP, MGST1, AUH, NIPBL, AGO2, KPNA6, RPTOR,
DHDDS, SPIDR, MAP3K20, CPLANE1, FOXK2, ARID1A, DCDC2, PRKCSH, POLA1, PPP6R3, NSD2, WDFY3, ABCC1, PIAS1, RBFOX3, ASAP1, ZNF704, CAMK2D, TRA2B, MYO19, NUSAP1, MAPK8, COA1, ICE2, KIF18B,
MARCHF7, HSP90AA1, DNAJC5, STK24, UCK2, ACTR2, AKT3, TOPBP1, ABCC4, KIF14, RUFY1, TUBA1B, CALU, SPAG9, VDAC2, USP32, GCLM, PCDHB16, SBF2, FGB, FANCI, CLASP2, RARB, CDC27, MSRB3,
HNRNPUL1, UNC13B, NPLOC4, KHDC4, DIAPH1, EFTUD2, RNF213, SUPT16H, BRCA1, MPHOSPH9, WSB1, SUCLG2, CKAP5, UBA2, WWC1, CENPK, TBL1X, RNGTT, PTGES3, ENO1, GINS1, ZNF367, WWOX, TMEM41B, CSNK2A2,
SEMA3A, ZNF609, MYH10, GART, AK1, ATXN2, GPRIN3, PIBF1, ARF4, HMGCS1, MTA3, TPI1, TMEM87A, PTPRF, R3HDM1, SKA2, TNRC6A, TUBD1, PTPN2, IPO7, GTF2IRD1, PRKDC, NRF1, PTGES2, EPHX1,
RAD51B, CDCA2, PRKCE, NEDD4L, TCERG1, GNPDA1, ELF2, BMPR1B, SMC4, NCOR1, DNM1, LARP1, HELLS, ALMS1, PER2, FUS, PEAK1, PATJ, IGF2BP3, RHPN2, EMP2, ETNK1, TRIP4, ANKRD17, NCAPD3,
CDK12, HACD2, TRPM7, CHCHD3, ARID1B, RBMX, EIF2S2, ADAM10, ATAD5, NR4A1, ANP32B, EIF3K, KCNT2, LIMS1, RAPH1, SLC45A4, HACD3, LRRFIP2, TPD52, RFWD3, REPS1, AFG2A, BAZ1A, AVPI1, EXOC6,
SRPK1, SREBF2, STK32B, GSR, ARHGAP26, CLPTM1, PIR, WDR62, RIC1, CRTC3, LCLAT1, DIAPH2, LAMB1, CENPP, BRIP1, ACTR3, STIL, KANSL1, DNA2, HADHA, MMS22L, YARS1, PTK2, ARHGAP11B, ST3GAL3,
PTGR1, SLC2A3, ZNRF3, MKI67, STIP1, AUP1, MAP3K14, RABEP1, HJURP, SPATS2, BAZ1B, SCAPER, DIAPH3, SHTN1, SETD2, SRBD1, CAPZB, ROCK2, FN1, CP, PRPF8, ANXA2, RASAL2, CSGALNACT1, EXOC6B,
XRN2, PDE4B, SEC11A, ANXA4, TM4SF20, ADCY9, NCAPG2, PLCB1, PLCE1, KIF18A, SERPINE1, YWHAQ, CCT5, MTUS1, HMMR, RPL23A, CENPF, GABRB3, NCAPD2, TMOD3, THRB, UBE3C, PRPF3, PRRC2C, FBXO17
